CV-1808
Homo sapiens, Enrichr library LINCS L1000 Chem Pert Consensus Sigs

Set type: genes differentially expressed after treatment with a drug or compound
Resource: https://maayanlab.cloud/sigcom-lincs/#/Download

Up-regulated or higher (245):
AASDHPPT, ADIRF, AHCY, AHR, AKR1C2, ANKRD46, ANXA10, ARG1, ASF1A, ATF1, ATP2B2, ATP5MG, B3GALNT1, BBS10, BCL2A1, BEX1, BGN, C1D, CA2, CCL4, CCNB1, CCNC, CCNF, CD200, CD69,
CDC20, CDC45, CDC7, CDK1, CDKN3, CEP76, CGRRF1, CHEK2, CIAPIN1, CLDN10, CLEC11A, COL1A2, COL3A1, COL6A2, COL6A3, COMMD8, COPS4, COX7B, CP, CRABP1, CRIPT, CRYZ, CXCL12, CXCL8, CYBA,
DACT1, DBF4, DCK, DLGAP5, DNAJC12, DOK5, DSCC1, DUSP11, DUSP2, DUSP6, EED, EEF1E1, EGR3, EI24, EIF4E, EMP2, ESR1, EVI2A, FASTKD3, FRZB, G0S2, GEMIN2, GGH, GIN1, GINS1,
GINS2, GOLT1B, GPM6B, GPX7, HAL, HAT1, HBB, HEY1, HMMR, HNMT, HOXC10, HOXC6, HOXD1, HPGD, HSD17B2, HSPA8, ICAM2, IFIT1, ISYNA1, ITGAE, KANSL2, KCNE4, LACTB2, LAMP5, LCMT2,
LDB2, LIPT1, LMNB1, LPAR1, LPAR6, LRRC17, LSM2, LSM5, LSM6, LY6E, LYPLA1, LYZ, MAD2L1, MAT2B, MCM6, MDK, MED7, METTL18, MFAP3L, MIS12, MMADHC, MMP9, MOCS2, MRPL11, MRPL13,
MRPL15, MRPS35, NAT1, NDUFB11, NID2, NKAPD1, NOTCH3, NPY1R, NQO1, NREP, NUP54, NXT2, OLFM1, OLFML3, PAK1IP1, PAPSS2, PAQR3, PARPBP, PCLAF, PEG3, PHLDA1, PIGK, PLA2G12A, PLAAT4, PLEK,
PLEKHF2, PLGRKT, PLIN2, PNO1, POGLUT2, POLB, POLE2, POLE3, POLR3B, POLR3K, PPA2, PPIF, PPP2R1B, PPP2R3C, PRIM1, PRPF4, PSMA6, PTS, PTX3, PUS3, RAB13, RAPGEF5, RBM7, RCL1, RFC3,
RFC5, RGS2, RGS4, RIDA, RPA3, RPL26L1, RPP30, RPP40, RPS5, S100A8, S100A9, S100B, S100P, SCAND1, SCG5, SCGB1D2, SCGB2A1, SCGB2A2, SDF2L1, SDHD, SEH1L, SERPINA1, SERPINF1, SLC25A46, SLC30A1,
SNAI2, SNRNP25, SNRPG, SOCS5, SPC25, SPRY2, SRGN, STEAP1, TCN1, TDO2, TDP2, TEFM, TEX10, TEX30, TFPI, TFPI2, THAP12, THBS1, THBS2, TIMM17B, TIMM8B, TIPIN, TMEM126B, TMEM33, TMEM38B,
TMEM70, TMPO, TOB1, TPBG, TPRKB, TWIST1, TXNDC9, TXNL1, TYROBP, UCP2, VCAM1, VRK1, ZBED8, ZBTB10, ZCCHC10, ZFPM2, ZNF329, ZNF423, ZNF586, ZW10

Down-regulated or lower (247):
ABCC1, ABLIM1, ACTC1, ACTG2, ACTN4, AGR2, AHCYL1, ALCAM, ALDH1A1, ALDH3B1, ANKRD10, ANXA3, AP3D1, ARG2, ARHGEF18, ASNS, ATF3, ATP2B4, ATP6AP1, AXL, BASP1, BMP2, BTG2, C3, CAPG,
CASP10, CAVIN1, CCN2, CD151, CD55, CD9, CDA, CDK5RAP3, CDKN1A, CEACAM5, CEBPG, CERS6, CHAC1, CKB, CLCA2, CLDN1, CLIC3, CLSTN1, CLU, CNN1, COL4A5, COL4A6, COL7A1, COL9A2, CREB3L2,
CRISP3, CRYBG1, CSGALNACT1, CSRP1, CTSB, CXADR, CYP51A1, DES, DHCR24, DKK3, DNAJB2, DNAJC6, DRAM1, DSG3, DUOX1, DUOX2, DUSP10, DUSP3, EIF1AY, EIF4G3, ELL2, EPS8L2, ETHE1, EZR, F3,
FAM50A, FBN2, FHL1, FHL2, FILIP1L, FLNA, FOXN3, FSTL3, GALNT2, GDE1, GOLGA8A, GOLM1, GPNMB, GPRC5A, GSDME, GSN, GSTP1, GTF3C1, HACD1, HDLBP, HMGCS1, ICAM1, IFT57, IGFBP6, IL18,
IL32, IRF6, IRS2, ITGA3, ITGA6, ITPR3, JUN, KCNQ1, KIF1B, KLF4, KLF5, KLF6, KRT14, KRT16, KRT17, KRT6A, KRT6B, KRT81, LAMA3, LDLR, LGALS4, LGR5, LMO3, LMOD1, LPIN1,
LPP, LSS, MACF1, MAGEA3, MAGEA6, MALL, MAOA, MAP7, MAST2, MET, MFAP5, MGLL, MICAL1, MICAL2, MLXIP, MT1E, MT1G, MVP, MYH11, MYH9, MYL9, MYO6, MYOF, NACC2, NDRG1,
NPC1, NPC2, NUPR1, NXN, OPTN, OSBPL10, P4HTM, PALLD, PBXIP1, PDK4, PDZK1IP1, PERP, PGC, PGGHG, PI3, PIEZO1, PIK3CD, PINK1, PLXNB2, PMP22, PPL, PPP1R13L, PPP2CB, PRDX1, PRSS8,
PRUNE2, PXDN, RABAC1, RABEP2, RALB, RARRES1, RBPMS, REG1A, RERE, RNPEP, RPS4Y1, RRAS, S100A2, SAMD4A, SCD, SCGB1A1, SEC14L1, SEMA3C, SERPINE1, SERPING1, SFN, SFRP1, SH3BP4, SIRPA, SLC39A14,
SLC67A1, SLC7A1, SLC7A7, SORBS2, SPINK2, SPINT2, SPOCK1, SPRR1A, SPRR1B, SPRR2B, SPTBN1, SQLE, ST6GALNAC2, STK25, STK39, SUN1, SVIL, SYNM, TACC1, TACSTD2, TAGLN, TAX1BP3, TGFB1I1, TGM2, TM4SF1,
TMCC1, TMEM43, TMPRSS2, TNFRSF12A, TNFSF10, TNNC1, TNS1, TP53I3, TPM1, TPM2, TPPP3, TRIB3, TRIO, TSPAN1, UPF3A, WLS, WNK1, YBX3, ZBED2, ZDHHC11, ZKSCAN1, ZNF185
